CRCGN010_HEPG2_24H:G22
Homo sapiens, Harmonizome dataset Carcinogenome Chemical Perturbation Carcinogenicity Signatures

pirinixic-acid 5.0 um perturbation at 24 h in HEPG2 (Carcinogenome)

Set type: small molecule perturbation
Association: gene-small molecule perturbation associations by differential expression of gene following small molecule perturbation
Measurement: gene expression by L1000 assay

Increased expression (24):
CARMIL1 CBR3 ABCC5 MYLK VAV3 PRKCH LOC122526780 IKBKE P4HTM NUDT9 SHC1 PDLIM1 NPDC1 ANO1 CEBPD MAP7 EGF CXCL2 NOSIP IKZF1 CSK HPS4 ARAP2 DPM3

Decreased expression (30):
- OXA1L (OXA1L mitochondrial inner membrane insertase)
- HACD3 (3-hydroxyacyl-CoA dehydratase 3)
- VAT1 (vesicle amine transport 1)
- CCNB2 (cyclin B2)
- TCTN1 (tectonic family member 1)
- FBXL12 (F-box and leucine rich repeat protein 12)
- ERO1A (endoplasmic reticulum oxidoreductase 1 alpha)
- PCNA (proliferating cell nuclear antigen)
- MTA1 (metastasis associated 1)
- NRIP1 (nuclear receptor interacting protein 1)
- KDM3A (lysine demethylase 3A)
- NGRN (neugrin, neurite outgrowth associated)
- TOR1A (torsin family 1 member A)
- PCCB (propionyl-CoA carboxylase subunit beta)
- HMG20B (high mobility group 20B)
- TM9SF2 (transmembrane 9 superfamily member 2)
- WASHC4 (WASH complex subunit 4)
- DHRS7 (dehydrogenase/reductase 7)
- ICAM3 (intercellular adhesion molecule 3)
- CCNB1 (cyclin B1)
- TLR4 (toll like receptor 4)
- ST6GALNAC2 (ST6 N-acetylgalactosaminide alpha-2,6-sialyltransferase 2)
- IARS2 (isoleucyl-tRNA synthetase 2, mitochondrial)
- TBKBP1 (TBK1 binding protein 1)
- CDKN1B (cyclin dependent kinase inhibitor 1B)
- RNF167 (ring finger protein 167)
- ZMIZ1 (zinc finger MIZ-type containing 1)
- SAR1B (secretion associated Ras related GTPase 1B)
- SIRT2 (sirtuin 2)
- HAAO (3-hydroxyanthranilate 3,4-dioxygenase)
